3hr labetalol
Rattus norvegicus, Enrichr library TG GATES 2020

Set type: genes differentially expressed in rat or human cells and tissues after a compound
Resource: https://toxico.nibiohn.go.jp/english/

Genes (52):
Fasn, Lgalsl, Wfdc2, Osgin1, GM13377, Pabpn1, Fam149a, Eif1a, Rhoc, Prkab1, Cobl, Itsn2, Dimt1, Slpi, Cdkl4, Ogt, Nip7, Slfn3, Aldh1b1, Fgfr3, Cd86, Fam167b, Plxna2, Fcgr1a, Crem,
Xbp1, Prelid2, Rgs2, Cbx1, Rbm39, Pabpc1l2a, Tcf7l2, Rtn4, Cd200, Nrep, Pdk4, Tgfb3, Alas1, Spink1, Gpr68, Lyst, Tnfsf13, Il1a, Sox6, Slc38a3, Acaca, Socs2, Atf4, Myc, Cystm1,
Rab30, Mdh1
